Organism: Homo sapiens
Source: Harmonizome dataset Carcinogenome Chemical Perturbation Carcinogenicity Signatures
Set type: small molecule perturbation
Association: gene-small molecule perturbation associations by differential expression of gene following small molecule perturbation
Measurement: gene expression by L1000 assay

Increased expression (12):
ABCC5 CGRRF1 CLNS1A ALG8 NARS2 THAP12 PDGFA AAMDC PKN1 ADIPOR2 RIC8A RSF1

Decreased expression (9):
- SCYL3 (SCY1 like pseudokinase 3)
- TES (testin LIM domain protein)
- MT1X (metallothionein 1X)
- SNCAIP (synuclein alpha interacting protein)
- REEP5 (receptor accessory protein 5)
- SQOR (sulfide quinone oxidoreductase)
- STXBP2 (syntaxin binding protein 2)
- ATP11B (ATPase phospholipid transporting 11B (putative))
- PRL (prolactin)

Set: CRCGN016_MCF10A.TP53.M_24H:K01
phthalamide 100.3 um perturbation at 24 h in MCF10A.TP53.M (Carcinogenome)
